Organism: Homo sapiens
Source: Harmonizome dataset NIBR DRUG-seq U2OS MoA Box Gene Expression Profiles
Set type: drug perturbation
Association: gene-drug perturbation associations by differential expression of gene following drug perturbation
Measurement: gene expression by RNA-seq

Increased expression (3):
SYT4, RHOG, POLR2M

Decreased expression (2):
WNT6, MPND

Set: CA-67-XI76_0.01uM
Dose=0.01uM, Racepinefrine, (S)- (Novartis, 247704)
Link: https://pubchem.ncbi.nlm.nih.gov/compound/247704
